# Tucidinostat_SNU-1

Organism: Homo sapiens
Source: Harmonizome dataset Tahoe Therapeutics Tahoe 100M Perturbation Atlas
Set type: drug perturbation
Association: gene-drug perturbation associations by differential expression of gene following drug perturbation
Measurement: gene expression by RNA-seq

Tucidinostat perturbation in SNU-1 cell line (Tahoe Therapeutics)

Increased expression (100):
KMT2E, PICALM, TFG, ELOVL5, HELZ, CRIM1, RBPJ, ERO1A, CCNL1, ZNF292, UBA6, EPB41, P4HA1, PFKFB4, GPCPD1, PHF21A, FAM13A, GLS2, SRP54, EPS8, SEC24A, VMP1, NAMPT, KDM6A, TXNIP,
CCN2, FAM168A, RUSC2, AUTS2, PPP2R2A, PRRC1, RIOK3, COPA, INSIG2, NOCT, MORF4L2, RNMT, DENND4A, PTBP2, FBXO42, KIF5C, ARF4, HILPDA, ATF7IP, PSME4, PER1, RLIM, CDC73, TMEM39A, SEC31A,
FGD4, TBC1D23, ORC4, DDIT4, POU2F1, RLF, ADAM17, HERC3, TOM1L1, MIMS1, QKI, PARP8, COG6, TSC22D2, EEIG2, ATOSA, HMGCS1, LUC7L3, KCTD3, PPFIBP1, AHR, BHLHE40, SPTY2D1, NDRG1, NAA35,
PDPK1, STC1, UBE2E2, ARHGAP12, PPP1CB, CXCL8, FOXO1, MMAB, TPD52, SUCO, ANK2, KDM5B, ZMYM2, MAX, CSF1, ZNF654, RAB6A, DRAM1, OPTN, ZCCHC7, YEATS2, RAB8B, CYTH3, MIDEAS, ELP2

Decreased expression (100):
PTMA, GAPDH, TPT1, AHNAK, B3GALT1, VCL, RPS6, RPL35A, PKM, PDE4D, RPS8, ACTG1, PDE4B, EGFR, RPLP1, SCD, FOXP1, TMSB4X, HSP90AA1, IMMP2L, RPL12, RPL34, CCND1, NBEA, ENO1,
EEF2, RPL31, RPL26, RPLP0, S100A6, CALM2, RPL23, RPLP2, RPL11, RBMS3, RPS27A, RPS19, RPL9, ARL4C, HSPD1, BMP10, RPS13, DLG1, LDHA, S100A4, ADAM10, CPED1, RPL37A, NAP1L1, RPS21,
HSP90AB1, RPS3, RPL19, RPS23, LOC112694756, PABPC1, TNFRSF11B, HSPB1, RPL36, S100A9, NUCKS1, GLI2, RPS24, RPL7A, HNRNPA2B1, MKI67, NFE2L2, RACK1, ZEB1, S100A10, RPL27A, EZR, RPS25, KPNB1, RPL8,
MYL12B, EBNA1BP2, EIF1, TM4SF1, DIAPH3, RPS12, NFAT5, RPL32, CAMKMT, RPS14, RPL5, ZMYND8, TPI1, RPS11, RPS17, STAT1, AGAP1, GNAS, POTEF, PFN1, EIF4A1, RPL18, TAS2R14, SERPINB1, B2M
